Lonafarnib_LS 180
Homo sapiens, Harmonizome dataset Tahoe Therapeutics Tahoe 100M Perturbation Atlas

Lonafarnib perturbation in LS 180 cell line (Tahoe Therapeutics)

Set type: drug perturbation
Association: gene-drug perturbation associations by differential expression of gene following drug perturbation
Measurement: gene expression by RNA-seq

Increased expression (100):
SLC12A2 GMDS EXT1 FAT1 MYO1E LMO7 LPP AGAP1 SPTBN1 MBNL1 NEBL PTPRK HSPA8 CADPS AFF1 TPT1 AHNAK PRELID2 MYO5B CCSER1 HSP90B1 ATXN1 TRPS1 FHIT PATJ
FNDC3B EEF1A1 TTC3 ATP2B1 PARD3B ZSWIM6 ITGA6 IMMP2L FHIP1A MED13 ALCAM MBNL2 GFPT1 MACF1 NDRG1 PPP3CA SVIL CD55 LRBA ZBTB20 SAMD4A SMYD3 SRRM2 DNAJC3 ARHGAP21
PSD3 VEGFA BTBD9 SLC38A2 PRG2 HSP90AA1 ERO1A GRB10 AKAP13 GBE1 TGFBR3 TPD52 SLCO1B3-SLCO1B7 LGR4 SPTAN1 SAMD5 PDZD8 DIAPH2 MGAT5 PDLIM5 KLF6 SLC2A1 MARCHF3 ATP1B1 PLCB1
KDM4C GAREM1 PTPRB ASPH RPS6KA5 BACE2 USP53 TEAD1 EZR SLC5A3 HSPA5 UNC13B ARHGAP26 DYRK1A FRMD5 FBXL17 VTI1A FBXO11 NALF1 SLC7A11 ANKRD11 PIGR CLCN3 NAB1 TES

Decreased expression (100):
- PTMA (prothymosin alpha)
- GAPDH (glyceraldehyde-3-phosphate dehydrogenase)
- TNS4 (tensin 4)
- MDM2 (MDM2 proto-oncogene)
- MUC6 (mucin 6, oligomeric mucus/gel-forming (gene/pseudogene))
- TXNRD1 (thioredoxin reductase 1)
- NPSR1 (neuropeptide S receptor 1)
- TMSB10 (thymosin beta 10)
- IFIH1 (interferon induced with helicase C domain 1)
- PDE4B (phosphodiesterase 4B)
- GPRC5A (G protein-coupled receptor class C group 5 member A)
- CENPF (centromere protein F)
- YBX1 (Y-box binding protein 1)
- HDAC9 (histone deacetylase 9)
- SCD (stearoyl-CoA desaturase)
- FTH1 (ferritin heavy chain 1)
- S100P (S100 calcium binding protein P)
- RPLP1 (ribosomal protein lateral stalk subunit P1)
- RNF43 (ring finger protein 43)
- FERMT1 (FERM domain containing kindlin 1)
- VDR (vitamin D receptor)
- HMGA1 (high mobility group AT-hook 1)
- PRSS3 (serine protease 3)
- KLF3 (KLF transcription factor 3)
- ARL6IP1 (ARL6 interacting reticulophagy regulator 1)
- FOSL1 (FOS like 1, AP-1 transcription factor subunit)
- S100A6 (S100 calcium binding protein A6)
- TNFRSF10B (TNF receptor superfamily member 10b)
- WDR43 (WD repeat domain 43)
- RPS19 (ribosomal protein S19)
- PHLDA1 (pleckstrin homology like domain family A member 1)
- INSIG1 (insulin induced gene 1)
- POTEF (POTE ankyrin domain family member F)
- MUC5AC (mucin 5AC, oligomeric mucus/gel-forming)
- HSD17B12 (hydroxysteroid 17-beta dehydrogenase 12)
- POLR2A (RNA polymerase II subunit A)
- RPL12 (ribosomal protein L12)
- MAP4K4 (mitogen-activated protein kinase kinase kinase kinase 4)
- TAX1BP1 (Tax1 binding protein 1)
- RPL35 (ribosomal protein L35)
- EXOC1 (exocyst complex component 1)
- PNISR (PNN interacting serine and arginine rich protein)
- RPL11 (ribosomal protein L11)
- EGR1 (early growth response 1)
- PPDPF (pancreatic progenitor cell differentiation and proliferation factor)
- VIM (vimentin)
- PCDHB16 (protocadherin beta 16)
- CENPE (centromere protein E)
- MKI67 (marker of proliferation Ki-67)
- ZMYND8 (zinc finger MYND-type containing 8)
- SREBF2 (sterol regulatory element binding transcription factor 2)
- KRT19 (keratin 19)
- ITGB4 (integrin subunit beta 4)
- PRKRIP1 (PRKR interacting protein 1)
- LGALS4 (galectin 4)
- KTN1 (kinectin 1)
- DERA (deoxyribose-phosphate aldolase)
- ZFR (zinc finger RNA binding protein)
- B2M (beta-2-microglobulin)
- SLC35A3 (solute carrier family 35 member A3)
- BCL2L1 (BCL2 like 1)
- SPATS2L (spermatogenesis associated serine rich 2 like)
- ASPM (assembly factor for spindle microtubules)
- CKAP2 (cytoskeleton associated protein 2)
- NUCKS1 (nuclear casein kinase and cyclin dependent kinase substrate 1)
- H1-0 (H1.0 linker histone)
- FTL (ferritin light chain)
- GOLGA4 (golgin A4)
- KRT18 (keratin 18)
- PLAUR (plasminogen activator, urokinase receptor)
- SREK1 (splicing regulatory glutamic acid and lysine rich protein 1)
- RPL36 (ribosomal protein L36)
- ARPC2 (actin related protein 2/3 complex subunit 2)
- PRKDC (protein kinase, DNA-activated, catalytic subunit)
- SMC4 (structural maintenance of chromosomes 4)
- HMGB2 (high mobility group box 2)
- DNAJC15 (DnaJ heat shock protein family (Hsp40) member C15)
- ASTN2 (astrotactin 2)
- PKM (pyruvate kinase M1/2)
- UBA6 (ubiquitin like modifier activating enzyme 6)
- PGK1 (phosphoglycerate kinase 1)
- TOP2A (DNA topoisomerase II alpha)
- ATP13A3 (ATPase 13A3)
- RPL8 (ribosomal protein L8)
- CD46 (CD46 molecule)
- GCC2 (GRIP and coiled-coil domain containing 2)
- RPLP2 (ribosomal protein lateral stalk subunit P2)
- TCERG1 (transcription elongation regulator 1)
- UBB (ubiquitin B)
- HMGB1 (high mobility group box 1)
- OLA1 (Obg like ATPase 1)
- GPSM2 (G protein signaling modulator 2)
- AVL9 (AVL9 cell migration associated)
- LDHA (lactate dehydrogenase A)
- RAD21 (RAD21 cohesin complex component)
- RNF149 (ring finger protein 149)
- XPC (XPC complex subunit, DNA damage recognition and repair factor)
- SERPINB1 (serpin family B member 1)
- PAN3 (poly(A) specific ribonuclease subunit PAN3)
- RBM39 (RNA binding motif protein 39)
